Organism: Homo sapiens
Source: Enrichr library Proteomics Drug Atlas 2023
Set type: proteins whose abundance changes after treatment with a compound
Resource: https://www.nature.com/articles/s41587-022-01539-0

Up-regulated or higher (144):
- ASB7 (ankyrin repeat and SOCS box containing 7)
- GAPDH (glyceraldehyde-3-phosphate dehydrogenase)
- ZNF296 (zinc finger protein 296)
- MEST (mesoderm specific transcript)
- DAAM1 (dishevelled associated activator of morphogenesis 1)
- AKAP6 (A-kinase anchoring protein 6)
- NR1D2 (nuclear receptor subfamily 1 group D member 2)
- E2F8 (E2F transcription factor 8)
- VTA1 (vesicle trafficking 1)
- HMOX1 (heme oxygenase 1)
- NMU (neuromedin U)
- ACTBL2 (actin beta like 2)
- KMT2B (lysine methyltransferase 2B)
- ZNF608 (zinc finger protein 608)
- RPS20 (ribosomal protein S20)
- RPS24 (ribosomal protein S24)
- MARK4 (microtubule affinity regulating kinase 4)
- ACD (ACD shelterin complex subunit and telomerase recruitment factor)
- CDCA7 (cell division cycle associated 7)
- SNAI1 (snail family transcriptional repressor 1)
- STMN3 (stathmin 3)
- PHF13 (PHD finger protein 13)
- SAPCD2 (suppressor APC domain containing 2)
- CAMKMT (calmodulin-lysine N-methyltransferase)
- ZNF175 (zinc finger protein 175)
- ZC3H12C (zinc finger CCCH-type containing 12C)
- CCT7 (chaperonin containing TCP1 subunit 7)
- COBL (cordon-bleu WH2 repeat protein)
- DGKQ (diacylglycerol kinase theta)
- LAMTOR4 (late endosomal/lysosomal adaptor, MAPK and MTOR activator 4)
- BMP8A (bone morphogenetic protein 8a)
- IGFN1 (immunoglobulin like and fibronectin type III domain containing 1)
- ZRANB1 (zinc finger RANBP2-type containing 1)
- TIPE1 (TNF alpha induced protein 8 like 1)
- B4GALT1 (beta-1,4-galactosyltransferase 1)
- LSM10 (LSM10, U7 small nuclear RNA associated)
- SBSN (suprabasin)
- LRR1 (leucine rich repeat protein 1)
- TUBB3 (tubulin beta 3 class III)
- USP53 (ubiquitin specific peptidase 53)
- HSP90AB1 (heat shock protein 90 alpha family class B member 1)
- ODF2 (outer dense fiber of sperm tails 2)
- BAG4 (BAG cochaperone 4)
- PCMTD1 (protein-L-isoaspartate (D-aspartate) O-methyltransferase domain containing 1)
- CDR2 (cerebellar degeneration related protein 2)
- CFAP410 (cilia and flagella associated protein 410)
- LRIG3 (leucine rich repeats and immunoglobulin like domains 3)
- STAB1 (stabilin 1)
- G2E3 (G2/M-phase specific E3 ubiquitin protein ligase)
- SAXO6 (stabilizer of axonemal microtubules 6)
- F10 (coagulation factor X)
- DUSP22 (dual specificity phosphatase 22)
- ARHGEF4 (Rho guanine nucleotide exchange factor 4)
- ADGRF1 (adhesion G protein-coupled receptor F1)
- ZFAND5 (zinc finger AN1-type containing 5)
- POF1B (POF1B actin binding protein)
- RNASEH1 (ribonuclease H1)
- ALG5 (ALG5 dolichyl-phosphate beta-glucosyltransferase)
- SPAG17 (sperm associated antigen 17)
- PRR11 (proline rich 11)
- ODC1 (ornithine decarboxylase 1)
- MAP3K5 (mitogen-activated protein kinase kinase kinase 5)
- BRD10 (bromodomain containing 10)
- KLHL15 (kelch like family member 15)
- SIDT2 (SID1 transmembrane family member 2)
- PRELID1 (PRELI domain containing 1)
- NOVA2 (NOVA alternative splicing regulator 2)
- TNKS2 (tankyrase 2)
- H2AZ1 (H2A.Z variant histone 1)
- WDR20 (WD repeat domain 20)
- SERF2 (small EDRK-rich factor 2)
- USP33 (ubiquitin specific peptidase 33)
- ILF2 (interleukin enhancer binding factor 2)
- RPL32 (ribosomal protein L32)
- B2M (beta-2-microglobulin)
- ZNF428 (zinc finger protein 428)
- ELK3 (ETS transcription factor ELK3)
- PLAAT3 (phospholipase A and acyltransferase 3)
- DES (desmin)
- SCMH1 (Scm polycomb group protein homolog 1)
- ZNF22 (zinc finger protein 22)
- THAP3 (THAP domain containing 3)
- SLC29A1 (solute carrier family 29 member 1 (Augustine blood group))
- F3 (coagulation factor III, tissue factor)
- SYTL3 (synaptotagmin like 3)
- EIF5A (eukaryotic translation initiation factor 5A)
- DSTN (destrin, actin depolymerizing factor)
- NFE2L3 (NFE2 like bZIP transcription factor 3)
- BTBD1 (BTB domain containing 1)
- SPATA2L (spermatogenesis associated 2 like)
- MT2A (metallothionein 2A)
- TOP1MT (DNA topoisomerase I mitochondrial)
- PPP1R15A (protein phosphatase 1 regulatory subunit 15A)
- AZGP1 (alpha-2-glycoprotein 1, zinc-binding)
- EIF4A1 (eukaryotic translation initiation factor 4A1)
- GRK5 (G protein-coupled receptor kinase 5)
- AEN (apoptosis enhancing nuclease)
- RAP1B (RAP1B, member of RAS oncogene family)
- ARL6IP6 (ARF like GTPase 6 interacting protein 6)
- RPL36AL (ribosomal protein L36a like)
- TRNP1 (TMF1 regulated nuclear protein 1)
- PGAM4 (phosphoglycerate mutase family member 4)
- ZCCHC14 (zinc finger CCHC-type containing 14)
- GALNT11 (polypeptide N-acetylgalactosaminyltransferase 11)
- SYN2 (synapsin II)
- PTBP1 (polypyrimidine tract binding protein 1)
- CTHRC1 (collagen triple helix repeat containing 1)
- RPS7 (ribosomal protein S7)
- ACTA1 (actin alpha 1, skeletal muscle)
- TUBAL3 (tubulin alpha like 3)
- CCPG1 (cell cycle progression 1)
- MYADM (myeloid associated differentiation marker)
- ABCA13 (ATP binding cassette subfamily A member 13)
- IGF1R (insulin like growth factor 1 receptor)
- RPS23 (ribosomal protein S23)
- NLRC3 (NLR family CARD domain containing 3)
- SLC25A28 (solute carrier family 25 member 28)
- KIAA1958 (KIAA1958)
- MCL1 (MCL1 apoptosis regulator, BCL2 family member)
- ZNF14 (zinc finger protein 14)
- TTLL4 (tubulin tyrosine ligase like 4)
- JRKL (JRK like)
- MLPH (melanophilin)
- CHST3 (carbohydrate sulfotransferase 3)
- EID2 (EP300 interacting inhibitor of differentiation 2)
- SMPD1 (sphingomyelin phosphodiesterase 1)
- LIFR (LIF receptor subunit alpha)
- SPATA2 (spermatogenesis associated 2)
- CEP63 (centrosomal protein 63)
- MIIP (migration and invasion inhibitory protein)
- FGD4 (FYVE, RhoGEF and PH domain containing 4)
- DCLRE1A (DNA cross-link repair 1A)
- SELENBP1 (selenium binding protein 1)
- RPL31 (ribosomal protein L31)
- PIP (prolactin induced protein)
- CPA4 (carboxypeptidase A4)
- TRIM23 (tripartite motif containing 23)
- SERPINI1 (serpin family I member 1)
- HBA1 (hemoglobin subunit alpha 1)
- ZBED5 (zinc finger BED-type containing 5)
- MZT2B (mitotic spindle organizing protein 2B)
- GNB2 (G protein subunit beta 2)
- TENT5A (terminal nucleotidyltransferase 5A)
- C1D (C1D nuclear receptor corepressor)

Down-regulated or lower (145):
- GEMIN7 (gem nuclear organelle associated protein 7)
- SCAND1 (SCAN domain containing 1)
- PUS3 (pseudouridine synthase 3)
- SELENOW (selenoprotein W)
- PRKCB (protein kinase C beta)
- PCLO (piccolo presynaptic cytomatrix protein)
- HMGN4 (high mobility group nucleosomal binding domain 4)
- SRRM1 (serine and arginine repetitive matrix 1)
- SF3B4 (splicing factor 3b subunit 4)
- TOR1AIP2 (torsin 1A interacting protein 2)
- PHF12 (PHD finger protein 12)
- SEPTIN6 (septin 6)
- LAMA3 (laminin subunit alpha 3)
- MSRB2 (methionine sulfoxide reductase B2)
- TP53 (tumor protein p53)
- RBM41 (RNA binding motif protein 41)
- YAF2 (YY1 associated factor 2)
- GPR180 (G protein-coupled receptor 180)
- USH2A (usherin)
- COQ8A (coenzyme Q8A)
- TOMM5 (translocase of outer mitochondrial membrane 5)
- NPHP3 (nephrocystin 3)
- PDCD4 (programmed cell death 4)
- SULT1A1 (sulfotransferase family 1A member 1)
- MR1 (major histocompatibility complex, class I-related)
- PER2 (period circadian regulator 2)
- TMC4 (transmembrane channel like 4)
- PPIE (peptidylprolyl isomerase E)
- CLK4 (CDC like kinase 4)
- WASF3 (WASP family member 3)
- DIPK1B (divergent protein kinase domain 1B)
- ZNRF1 (zinc and ring finger 1)
- LRRC20 (leucine rich repeat containing 20)
- NUDT6 (nudix hydrolase 6)
- ATF3 (activating transcription factor 3)
- ULBP1 (UL16 binding protein 1)
- RPP25 (ribonuclease P/MRP subunit p25)
- CA3 (carbonic anhydrase 3)
- GSTM5 (glutathione S-transferase mu 5)
- DMAC2L (distal membrane arm assembly component 2 like)
- ABHD18 (abhydrolase domain containing 18)
- FEZ2 (fasciculation and elongation protein zeta 2)
- KLF5 (KLF transcription factor 5)
- SHC4 (SHC adaptor protein 4)
- ADAM21 (ADAM metallopeptidase domain 21)
- NPEPL1 (aminopeptidase like 1)
- TSNARE1 (t-SNARE domain containing 1)
- DAP (death associated protein)
- LGALS3 (galectin 3)
- SERPING1 (serpin family G member 1)
- CCDC32 (coiled-coil domain containing 32)
- PITPNM2 (phosphatidylinositol transfer protein membrane associated 2)
- ADCK1 (aarF domain containing kinase 1)
- ASF1A (anti-silencing function 1A histone chaperone)
- RFX7 (regulatory factor X7)
- NKAP (NFKB activating protein)
- PBX3 (PBX homeobox 3)
- CCM2 (CCM2 scaffold protein)
- TDP2 (tyrosyl-DNA phosphodiesterase 2)
- PAFAH1B2 (platelet activating factor acetylhydrolase 1b catalytic subunit 2)
- AZIN1 (antizyme inhibitor 1)
- TTC39A (tetratricopeptide repeat domain 39A)
- CALU (calumenin)
- HSD17B7 (hydroxysteroid 17-beta dehydrogenase 7)
- PEX19 (peroxisomal biogenesis factor 19)
- RPE (ribulose-5-phosphate-3-epimerase)
- HGH1 (HGH1 cochaperone)
- ONECUT3 (one cut homeobox 3)
- TRANK1 (tetratricopeptide repeat and ankyrin repeat containing 1)
- DRC4 (dynein regulatory complex subunit 4)
- NR4A1 (nuclear receptor subfamily 4 group A member 1)
- CLTA (clathrin light chain A)
- DHRS2 (dehydrogenase/reductase 2)
- MRPL16 (mitochondrial ribosomal protein L16)
- NOL3 (nucleolar protein 3)
- IKZF5 (IKAROS family zinc finger 5)
- CAMK1 (calcium/calmodulin dependent protein kinase I)
- SLC9B2 (solute carrier family 9 member B2)
- ABRAXAS1 (abraxas 1, BRCA1 A complex subunit)
- TAF9 (TATA-box binding protein associated factor 9)
- ERICH5 (glutamate rich 5)
- FBLIM1 (filamin binding LIM protein 1)
- DCHS1 (dachsous cadherin-related 1)
- AFF3 (ALF transcription elongation factor 3)
- FGFBP1 (fibroblast growth factor binding protein 1)
- FTL (ferritin light chain)
- NEB (nebulin)
- COPS7B (COP9 signalosome subunit 7B)
- TMEM135 (transmembrane protein 135)
- LACC1 (laccase domain multifunctional purine nucleosidase 1)
- CCDC170 (coiled-coil domain containing 170)
- HPCAL4 (hippocalcin like 4)
- RABEP2 (rabaptin, RAB GTPase binding effector protein 2)
- TDG (thymine DNA glycosylase)
- ACOT8 (acyl-CoA thioesterase 8)
- HNRNPU (heterogeneous nuclear ribonucleoprotein U)
- RPL37 (ribosomal protein L37)
- MCEE (methylmalonyl-CoA epimerase)
- UBAP1 (ubiquitin associated protein 1)
- SPTB (spectrin beta, erythrocytic)
- NEBL (nebulette)
- C7 (complement C7)
- INPP5E (inositol polyphosphate-5-phosphatase E)
- PPP1R12B (protein phosphatase 1 regulatory subunit 12B)
- GATD1 (glutamine amidotransferase class 1 domain containing 1)
- PPTC7 (protein phosphatase targeting COQ7)
- DGKD (diacylglycerol kinase delta)
- PCBD1 (pterin-4 alpha-carbinolamine dehydratase 1)
- SIRT7 (sirtuin 7)
- CAP2 (cyclase associated actin cytoskeleton regulatory protein 2)
- GDF15 (growth differentiation factor 15)
- VPS37A (VPS37A subunit of ESCRT-I)
- TSC22D2 (TSC22 domain family member 2)
- SULT1A3 (sulfotransferase family 1A member 3)
- RNF146 (ring finger protein 146)
- PDE9A (phosphodiesterase 9A)
- CASP9 (caspase 9)
- HOXA10 (homeobox A10)
- PRMT6 (protein arginine methyltransferase 6)
- RASA4 (RAS p21 protein activator 4)
- BAG3 (BAG cochaperone 3)
- TNRC6C (trinucleotide repeat containing adaptor 6C)
- FZD3 (frizzled class receptor 3)
- TEAD2 (TEA domain transcription factor 2)
- MTF2 (metal response element binding transcription factor 2)
- BPTF (bromodomain PHD finger transcription factor)
- SRCIN1 (SRC kinase signaling inhibitor 1)
- NR4A2 (nuclear receptor subfamily 4 group A member 2)
- ABHD6 (abhydrolase domain containing 6, acylglycerol lipase)
- SFXN5 (sideroflexin 5)
- CINP (cyclin dependent kinase 2 interacting protein)
- MACROD1 (mono-ADP ribosylhydrolase 1)
- NUDT18 (nudix hydrolase 18)
- TANK (TRAF family member associated NFKB activator)
- CBR1 (carbonyl reductase 1)
- MTX2 (metaxin 2)
- MTUS2 (microtubule associated scaffold protein 2)
- PLA2G6 (phospholipase A2 group VI)
- NDE1 (nudE neurodevelopment protein 1)
- CLK1 (CDC like kinase 1)
- HYAL2 (hyaluronidase 2)
- CUL7 (cullin 7)
- PLD1 (phospholipase D1)
- FTH1 (ferritin heavy chain 1)
- RER1 (retention in endoplasmic reticulum sorting receptor 1)

Gene list: DMB
